Organism: Homo sapiens
Source: Harmonizome dataset Tahoe Therapeutics Tahoe 100M Perturbation Atlas
Set type: drug perturbation
Association: gene-drug perturbation associations by differential expression of gene following drug perturbation
Measurement: gene expression by RNA-seq

Increased expression (100):
ACTG1, PABPC1, VCL, HNRNPA1, RBPJ, EIF4A2, TMSB4X, ADAM10, KMT2E, PICALM, PCBP2, GOLGA4, DSCAM, PDGFC, EEF1A1, USP47, PPP3CA, NFAT5, GBE1, AKAP9, CCNL1, ZCCHC7, ANKRD12, AGAP1, ENO2,
QKI, FAM13A, CENPF, SYNCRIP, ZEB1, POTEF, SEC23A, CD47, HSP90B1, MYOF, LPP, DNAJC5, TGFBR3, FXR1, TMEM65, TTC3, ZMYM2, SMNDC1, PTTG1IP, TJP1, WDR45B, GDI2, CACNB4, MYL6, ZNF292,
PGK1, RNMT, CAMTA1, DYRK1A, ECT2, ANXA1, UBA6, HELZ, FNIP1, CAMK1D, SET, DSTN, CNOT6L, GOLGA2, NBAS, SREK1, CSDE1, KDM4C, PTK2, XPO1, PPP1R15A, CYP51A1, NUP58, SMC3, EIF4B,
ARRDC3, UBR5, RBM25, LUC7L3, GNPDA1, ELP2, YTHDC1, SOX6, HSP90AB1, SBF2, BCLAF1, JMJD1C, ANXA3, SRSF4, ASPH, HIVEP2, PRELID2, CANX, ARHGEF10, TMF1, ANKRD17, CRIM1, COPA, PTBP2, P4HA1

Decreased expression (100):
- GAPDH (glyceraldehyde-3-phosphate dehydrogenase)
- HSPA5 (heat shock protein family A (Hsp70) member 5)
- PKM (pyruvate kinase M1/2)
- AHNAK (AHNAK nucleoprotein)
- PTMA (prothymosin alpha)
- PDE4D (phosphodiesterase 4D)
- RPS27A (ribosomal protein S27a)
- RPS6 (ribosomal protein S6)
- UBC (ubiquitin C)
- RPLP1 (ribosomal protein lateral stalk subunit P1)
- TPT1 (tumor protein, translationally-controlled 1)
- S100A6 (S100 calcium binding protein A6)
- RPS19 (ribosomal protein S19)
- RPL23 (ribosomal protein L23)
- RPS8 (ribosomal protein S8)
- RPL12 (ribosomal protein L12)
- RPL34 (ribosomal protein L34)
- TMSB10 (thymosin beta 10)
- BMP10 (bone morphogenetic protein 10)
- RPS23 (ribosomal protein S23)
- EEF2 (eukaryotic translation elongation factor 2)
- EGFR (epidermal growth factor receptor)
- S100A10 (S100 calcium binding protein A10)
- RPL31 (ribosomal protein L31)
- RPS24 (ribosomal protein S24)
- S100A9 (S100 calcium binding protein A9)
- RPLP2 (ribosomal protein lateral stalk subunit P2)
- RPL9 (ribosomal protein L9)
- RPS25 (ribosomal protein S25)
- NFE2L2 (NFE2 like bZIP transcription factor 2)
- CCND1 (cyclin D1)
- RPL19 (ribosomal protein L19)
- SLC38A2 (solute carrier family 38 member 2)
- FOXP1 (forkhead box P1)
- TXNRD1 (thioredoxin reductase 1)
- RPS21 (ribosomal protein S21)
- RPL37A (ribosomal protein L37a)
- ZFAND3 (zinc finger AN1-type containing 3)
- CALM2 (calmodulin 2)
- RPS13 (ribosomal protein S13)
- OSMR (oncostatin M receptor)
- RPL36 (ribosomal protein L36)
- RPL28 (ribosomal protein L28)
- HSPB1 (heat shock protein family B (small) member 1)
- RPS5 (ribosomal protein S5)
- GNAS (GNAS complex locus)
- RIGI (RNA sensor RIG-I)
- S100A4 (S100 calcium binding protein A4)
- RPL17-C18orf32 (RPL17-C18orf32 readthrough)
- IFI16 (interferon gamma inducible protein 16)
- RPL26 (ribosomal protein L26)
- RPL8 (ribosomal protein L8)
- RPL36A (ribosomal protein L36a)
- IRF2BP2 (interferon regulatory factor 2 binding protein 2)
- ZMYND8 (zinc finger MYND-type containing 8)
- RPS12 (ribosomal protein S12)
- SCD (stearoyl-CoA desaturase)
- RPL5 (ribosomal protein L5)
- RPL11 (ribosomal protein L11)
- EEF1G (eukaryotic translation elongation factor 1 gamma)
- RPS29 (ribosomal protein S29)
- ARL4C (ARF like GTPase 4C)
- SERPINB1 (serpin family B member 1)
- ITGB1 (integrin subunit beta 1)
- RPL32 (ribosomal protein L32)
- LOC112694756 (uncharaterized LOC112694756)
- STAT1 (signal transducer and activator of transcription 1)
- FLNB (filamin B)
- CD55 (CD55 molecule (Cromer blood group))
- SP100 (SP100 nuclear body protein)
- EIF1 (eukaryotic translation initiation factor 1)
- RACK1 (receptor for activated C kinase 1)
- DOCK3 (dedicator of cytokinesis 3)
- SPIDR (scaffold protein involved in DNA repair)
- FKBP10 (FKBP prolyl isomerase 10)
- SLC25A6 (solute carrier family 25 member 6)
- NPR2 (natriuretic peptide receptor 2)
- RPL35A (ribosomal protein L35a)
- SPRY4 (sprouty RTK signaling antagonist 4)
- RPL18 (ribosomal protein L18)
- NT5C2 (5'-nucleotidase, cytosolic II)
- RPL14 (ribosomal protein L14)
- ZBTB20 (zinc finger and BTB domain containing 20)
- GALNT5 (polypeptide N-acetylgalactosaminyltransferase 5)
- IFITM3 (interferon induced transmembrane protein 3)
- RPS10 (ribosomal protein S10)
- RPL6 (ribosomal protein L6)
- BCOR (BCL6 corepressor)
- UBA52 (ubiquitin A-52 residue ribosomal protein fusion product 1)
- TRIO (trio Rho guanine nucleotide exchange factor)
- CALM1 (calmodulin 1)
- PARP14 (poly(ADP-ribose) polymerase family member 14)
- RPL35 (ribosomal protein L35)
- YWHAB (tyrosine 3-monooxygenase/tryptophan 5-monooxygenase activation protein beta)
- PRG2 (proteoglycan 2, pro eosinophil major basic protein)
- GNB1 (G protein subunit beta 1)
- ATF4 (activating transcription factor 4)
- HNRNPA2B1 (heterogeneous nuclear ribonucleoprotein A2/B1)
- PNRC1 (proline rich nuclear receptor coactivator 1)
- IFITM1 (interferon induced transmembrane protein 1)

Gene list: Fedratinib (hydrochloride hydrate)_SNU-1
Fedratinib (hydrochloride hydrate) perturbation in SNU-1 cell line (Tahoe Therapeutics)
